# EGFR.ERBB2 CPC012 HCC515 6H:BRD-M07438658-001-01-1:10

Organism: Homo sapiens
Source: KEA3, L1000FWD kinase drug targets library
Content: genes that change under drugs that target the kinase (L1000)

Genes (474):
RAB20, GSN, NUPR1, PLPP3, LIF, EPAS1, S100A10, CALD1, S100A1, WEE1, SLAMF7, SCGB1D2, COL9A3, NR4A2, BCL10, DUSP4, DUSP6, MUC5B, AKR1C2, FOSL1, SRSF10, DACH1, COL3A1, SLC16A3, CX3CR1,
FBN1, BID, PI3, CAMK2N1, CLU, PLPP2, CORO2B, CHST2, CALR, NEAT1, SDC2, HLA-DQB1, PCDH8, SLC12A2, LIMS1, PSMD2, STOM, CDC50B, FARP1, RAD51C, SLC5A3, ACTC1, KRT15, MDFIC, RCAN2,
CNOT4, APLP2, TNNI2, STC2, CXCL9, CIAPIN1, FRZB, SYT1, PFKP, A2M, KLF4, CXADR, PIM1, FHL1, DHRS1, SNAI2, MAP7, KDM5D, LEPROTL1, CD74, MTERF3, PHLDA1, CPVL, NKX3-1, YME1L1,
TOP2A, JOSD1, IL7, CXCL14, TENT5A, TFF3, LUM, KRT8, S100A8, RNF128, TIMM8B, TNC, CD93, CA12, SH3YL1, ERBB2, PPP3R1, CTSB, WFDC1, ALDH1A1, TCN1, PERP, TGFBR3, CCL18, SCGB2A1,
FCGR3B, MFAP5, PLAG1, AFP, CHMP4A, ADORA2B, BSG, G6PD, MAFF, CETN2, MT1F, SH2B3, LRRFIP1, MAMLD1, MAGED2, IDI1, TJP2, CRIP1, OSR2, CDH1, PRKCH, CD300A, IGFBP2, ITGAM, CCL2,
C3, GPR88, TIPARP, ALDH3A2, KLHL41, PLAUR, PTGER4, DDX39A, ACAN, HSPA6, SSX2IP, SLC39A6, RAB4A, EGR2, MAN1A1, EIF1AY, SERPINA6, SERPINA1, PRR7, RPS4Y1, MXRA7, GATA3, PLCB3, DSP, HOXB7,
ADO, CRK, LAMA5, PLN, GABRA2, KRT17, CLEC11A, PRKCA, IER5, FBN2, GALNT6, PPDPF, GEM, TPD52L1, HDAC5, SLC16A7, SPINT1, MICAL2, EFHD1, AKR1C1, SELENOP, BCL11B, KCTD5, CPM, PITX1,
APOLD1, IQGAP1, ARL4C, MEIS1, CDC42, QPRT, DDX17, JUP, XYLT1, ATP6AP1, ENPP2, MUC16, FABP4, C2CD2, RASGRP3, GRPEL1, MNDA, MEIS2, FGFR3, SMURF2, IFI16, LTBP1, WWTR1, AREG, DSTN,
PEG10, MLPH, IKZF1, EFNA1, KAZN, SLC5A6, SOX9, PBX3, DBN1, NR2F2, ZFP36L1, HMGCS1, KCNMA1, DPYSL2, PITRM1, HERPUD1, RAD21, NR4A1, TFPI2, SPRY2, IGHD, DYRK2, PLXNB1, XIST, HBEGF,
GOLGA8A, AP2M1, SOCS1, SLC27A2, FYN, PLAT, NUCB1, TACSTD2, TNFAIP3, PON2, MYL1, EGR4, AQP9, PEG3, TSC22D2, VSNL1, CTPS1, LAMP1, ETHE1, PPP3CA, MAT2A, CEACAM6, TUSC3, NFE2L1, EFNB2,
STC1, GNG11, SESN1, HSP90B1, ADH1B, TMT1A, RAD23B, PFN2, FZD6, KRT7, LGALS3, CSRP1, SRSF7, IGL, G0S2, PGD, DTX4, PLEKHF2, LITAF, PLD1, SOX4, TNIK, NCOA2, GSTT1, FUT8,
ZNF91, RUNX3, DIO2, CHD1, NR4A3, VEGFD, VAV3, SMARCA2, GJA1, ADGRG2, GATA6, ZDHHC6, NEB, GLIPR1, MTSS1, JUN, CXCL8, MAPT, EFR3A, WNK1, EPN2, SLC6A14, MT1G, PHLDA2, DDR1,
TMEM158, IGF2BP3, RRBP1, DPYSL3, PDZK1, HP, CCL20, CPE, AXL, MTA1, RGS2, TRIB2, CTDSPL2, FCER1G, ARHGAP15, SYCP2, PRSS3, LDLR, SHOX2, CHRDL1, TCFL5, NUDCD3, HOXB2, SV2C, PRKACB,
IGKV3-20, RHOD, LPL, CPB1, SORBS1, S100A14, TGFBR2, RALGDS, CGA, THBD, LY86, IL17RB, ATRX, AKR1C3, UBL3, ADAM8, PFKFB3, ELP1, FZD7, JMJD6, WNT5A, GATA2, PBX1, FOSB, DLC1,
MAST3, EPS8L2, NRN1, TUBA4A, BAG3, PDE4B, FERMT2, SFRP1, SCNN1A, RRAS2, F3, CD99, GATAD2A, BCL2A1, RBM47, ISLR, TNS3, CARMIL1, PDCD4, LTF, PLP1, HLA-DQA1, PACSIN3, CHST15, PPP1R1A,
POLR2H, CDKN1C, PER2, PXDN, TNFSF10, DLK1, NAMPT, FGG, IL13RA2, MT2A, SPOCK2, PTN, ELF1, TREM1, CHAC1, SRSF6, SCYL3, RAB25, GLDC, METRN, IMPA2, LDOC1, ETV5, ACAA1, INA,
ASRGL1, INPP4B, IER3, DDX3Y, GFPT2, H1-2, SLC43A3, EDNRB, S100A9, CYTL1, EGR3, ID4, COL7A1, ANO3, FABP7, AMDHD2, PLK2, DCN, GRHL2, MRPS22, COL9A2, SEPTIN6, IDH2, MYH11, IFI27,
SPINT2, PEBP1, MAN1C1, PDGFRA, STEAP1, ALOX5, CTTN, LIMCH1, TSPAN4, KRT19, IFI44, SMAD6, EPB41L3, FOLR1, HAPLN1, TMPRSS3, ATP6V0E2, SLC4A1, AGRN, CA2, LGR4, NMB, FIS1, TMC5, TOX,
KRT16, SCRG1, KLF2, SAT1, DNAJB1, TRIM29, HOXB6, PDP1, ENC1, RPF1, ACTA1, HOOK2, CNPY3, SLC2A4RG, LDHB, AKAP12, H1-10, CCNG2, FBLN1, CDKN2A, SDC1, LST1, PRKCB, GUCY1A1
